# CRCGN016_MCF10A.TP53.M_24H:O19

Organism: Homo sapiens
Source: Harmonizome dataset Carcinogenome Chemical Perturbation Carcinogenicity Signatures
Set type: small molecule perturbation
Association: gene-small molecule perturbation associations by differential expression of gene following small molecule perturbation
Measurement: gene expression by L1000 assay

tegafur 102.01 um perturbation at 24 h in MCF10A.TP53.M (Carcinogenome)

Increased expression (367):
COMP, E2F2, DCK, IKBKE, PTGS2, PCNA, ST6GALNAC2, PLSCR1, CDC45, FZD7, ACAA1, CASP7, PLAAT4, UBR7, DSCC1, CADM1, CHEK1, TCEA2, FLCN, CD69, TGFB3, SLC25A4, HPGDS, MFF, ASPN,
ADAM9, MPC2, ARPP21, POLE2, NMRK1, GRM2, DUSP11, CD2, BET1, MSRA, NEUROD6, GCH1, MINPP1, CD247, SATB1, CD244, HTR5A, LGMN, GHR, PARM1, CRYZ, PPFIA4, NUDT19, SLC30A4, CISD1,
P2RY6, SLC31A1, CD101, PROS1, TSPAN6, DNAI7, PXDNL, CILP, TSPAN2, SPEF1, C5, GSAP, CA7, LOC102724652, GZMA, GUCA2B, FAM124B, RYR2, BIN2, KLHL2, HSD17B6, RAB17, LY6G5C, MAGT1, PDE1B,
ADRB1, HAT1, UBA3, N4BP2L1, CACNB4, GABRA1, STK38L, CA5B, LRRC40, PIGZ, TCP10L, KL, LDOC1, PKIG, CCNA1, BCL2L14, NEIL1, ZAP70, TESPA1, PHYHIP, PREX2, VAX2, SHOX, TSGA10, POU3F4,
WFDC2, DDX4, MAIP1, SCN2B, HTR1F, CD48, ANXA4, TF, MICB, ADCY10, FBXO21, STYK1, TIMM8A, DGKI, BTG4, SLC25A14, TPO, POM121L2, RRAGD, MCUB, RBMY1J, LGALS12, ZP2, SCN9A, RPE65,
SUMO1, SLC22A14, PRH1-TAS2R14, GFRA4, DLX6, LOC122526780, ERLIN2, JHY, CXCR6, FMO3, CTBS, DRD1, RAD51AP1, TNMD, PSMB9, ISOC1, ASB9, EFHD1, SLC34A2, LRRC15, EYA3, DNAI4, CD160, MRPL44, BMP15,
DNAJB9, SPACA1, BCAS2, MYO3A, AP3M2, DMRT1, LAIR2, STAB2, ZSCAN16, SPAM1, AMELY, PDE6A, SP140L, TPST2, MPPED2, IZUMO4, LMO7, FRMPD4, CCT8L2, KANSL1, AQP8, CNNM1, BCL2A1, SLC9A2, B3GAT1,
ZNF280B, H2BC15, CMKLR1, DAZL, ACAD8, KRT83, CYP20A1, UBE2L6, RASGRP1, FBXW10B, UBASH3A, GPC4, HID1, MORC4, AKAP4, KCNQ4, RAX, APOL1, ENTPD3, CLEC7A, TLR3, RAP2C, CLUL1, BRDT, PLSCR2,
HTN1, COL8A2, OCM2, DNAH6, CCL5, FGF7, B3GNT4, GZMM, STXBP3, AMT, SOX14, SIDT1, KCNJ14, GNG13, RECQL, TXNDC9, AQP7, GET1, TEX13A, HLA-DMA, SPATA31A3, FN3K, ZNF639, TSBP1, GABRB2,
RFK, PTGDR2, XIAP, TMEM106B, CGRRF1, GAPDHS, MYBPH, NXPE4, KISS1, OR7A5, SCN5A, GNLY, AURKC, MAFK, SH3GL3, SAA4, NOX4, AKAP5, DDR1, CNKSR2, TMEM35B, PSMC3IP, TXK, TOPBP1, KRT33B,
ACKR5, ADGRE5, FGF9, ZNF85, GPR85, NKX3-1, ITGAL, ZDHHC13, PLS3, PYHIN1, TRIM49D2, SMR3A, ZNF529, FAM90A1, GTPBP8, TSPOAP1, RLN1, ST3GAL1, ANKRD37, SMR3B, DRP2, ADAMTS8, TTC9, KCNJ4, ARMCX2,
NUAK1, EPPIN, PLEKHF1, COL14A1, EFR3B, SLC5A2, NAA11, RIT2, CHRM5, TEX15, TRANK1, SLC34A1, LSP1, CYB5R1, YEATS4, LMTK2, TNFSF12, TMEM14B, PGK2, LIFR, OR3A2, HPCA, CCNDBP1, GRIN2B, PDE1C,
ADGB, PLAAT2, POLI, STEEP1, CRB1, LOC124906741, TEX28, PPP1R2C, PSG4, GRK3, ASGR2, KCNMB1, RERGL, AMOT, IDO1, EED, PLCH1, PLCB2, RNF17, MYO1F, RCHY1, KCNC3, CPLX3, CYRIB, TACR2,
DEFB126, HPSE2, PSG2, HNRNPCL1, CYP26A1, ANKRD1, CHRNA1, VN1R1, SULF1, SIX6, SSX1, CNGB3, CRTAM, KCNA1, SLC25A16, ELSPBP1, RSPH6A, TAF11, AQP6, DFFA, PEX13, NIBAN1, GINS1, PARD6B, ADRA1A,
PSG7, POLD3, SGPP2, HMHB1, TEX13B, GPR21, LUZP4, GTPBP10, JCHAIN, CELF2, MAGIX, PDGFRL, PCDHA2, PAH, OR10C1, CYP24A1, MYOM2

Decreased expression (191):
KIF20A, PLK1, UBE2C, CDC20, KRT14, BASP1, TOP2A, GRWD1, CASC3, NUP85, KIF14, CDC25B, CCNB2, XPNPEP1, PSRC1, DDIT4, TUFM, NUSAP1, WASF2, MRPS2, KIF4A, SAP30BP, CLTB, AKR7A2, PSMD8,
JPT1, HMMR, PUF60, PRC1, BIRC5, ANXA2, MRPS7, CCNB1, MED24, SEC61A1, TPX2, MRPL58, UBE2S, AKT1, NAT9, GFUS, TNIP1, ARFIP2, EIF3CL, PPP2R5E, MRPL24, PLOD3, DTD1, KCTD2, NHP2,
PSMD2, HSD17B10, CDC42BPB, TKT, PCCB, FPGS, ASPM, POLR3E, MGLL, MMS19, MRPL12, ECH1, NCAPD2, MT1X, ATP5PD, KLC1, CENPA, TACC3, PPP2R3C, MYC, HNRNPM, RBM10, NOP16, PSMC4, PTTG1,
AURKA, CD81, HSPD1, NFKBIA, DCTN4, PCBP1, GNAI2, TRIM28, COTL1, MT2A, CCT7, TUBA4A, GADD45GIP1, OXA1L, GPSM2, LARP1, TM9SF3, PTOV1, ETFB, ABCF3, MAPKAPK2, AP2M1, CCT3, TUBB6, LASP1,
PSMD3, CDCA3, YY1AP1, SSR2, RBM6, DHX38, NDUFS2, HARS1, DYNC1H1, PPP2R1A, STOML2, TIMP1, SMARCD2, SCARB1, MAT2A, ACOT7, AAR2, HDAC3, BMS1, CDCA8, RNF40, CDKN3, PSME2, CSK, AATF,
IRAK1, MSL1, LPIN1, DLGAP3, UQCRC1, GRB2, NOLC1, KIF2C, SETD5, DLGAP5, MTX1, RUVBL1, HSP90AB1, H3-3B, TFDP1, XPO6, FKBP5, SMARCC1, TWF2, FOXM1, SMTN, NPLOC4, APRT, MKI67, TRPC4AP,
SRMS, FBL, RBMX, ATP6V0B, CKAP5, ATP5F1B, CEBPB, RCOR1, RPAP1, HEATR1, AKR7A3, ZYX, CAB39, MOGAT1, TLE3, EIF4G1, NCOA3, ATP5MC1, LDLR, MCL1, SLC1A5, CENPE, SRSF2, APPL2, GPS1,
EGLN2, ATP13A1, SDHB, CIRBP, CDR2L, CEBPA, TBC1D10B, VCP, DEPDC1, SUPT6H, HNRNPAB, RBM23, SUN2, IST1, INTS3, SNF8
